# Cortex RNA M12 Module (Tan) PMID26900923

Organism: Homo sapiens
Source: Enrichr library HDSigDB Human 2021
Set type: gene signatures collected for Huntington's disease research
Resource: https://www.hdinhd.org/

Genes (244):
RCSD1, RHBDL3, GRWD1, CAVIN2, LYVE1, FZD1, SLC10A7, SIK3, PKP2, PLIN4, MAP3K6, RASD1, ANKH, ALPK1, IGSF11, DDIT4, OLFML2B, SS18L1, SPNS2, TLR7, ATG16L1, KLHL29, SH3RF3, SH3BP2, FKBP5,
PLEKHF1, TEKT4, FZD2, PLA1A, TEF, CPM, FCGR2C, NADK, ID4, MFSD2A, UCP2, BHLHE41, LRFN2, LRRC58, RTP1, TXNIP, SLC7A5, SEMA3G, PPP4R1, SLC6A8, SACK1D, LIMS2, SUFU, FMO2, POLDIP3,
DAAM2, NCF1B, GOLM1, FZD4, PNPLA7, MTHFD1L, WIPF3, TSC22D3, TPM4, SULF2, TEAD4, PHACTR4, HERPUD1, PLD1, CDH19, SEC24C, TRAP1, PDE4C, HIF3A, CASTOR1, NDE1, EHD1, ABHD15, TINAGL1, NFE2L2,
LRRFIP1, SIDT1, VCAN, GPR17, THBS4, MAPT, SMARCD2, CNKSR3, PLIN3, LIFR, MAFB, PDLIM1, MLPH, SLC25A33, CLIC5, SMIM3, ADIPOR2, VCL, FTSJ3, KBTBD11, ZCCHC24, CEBPA, FCGR2A, TP53BP2, AFF1,
EPN2, FAS, ARHGAP31, TPRN, GJC1, NLRP6, TEAD1, MC4R, SPSB1, STARD13, SNX1, LFNG, SOX17, RBMS2, CABLES1, RAMP2, MAFK, POLR3E, NFKBIA, JAM3, ITPK1, MUL1, NOTCH4, ARRDC3, PAQR8,
IL1RAP, DBNDD2, ABCC4, SEMA4B, TMEM204, KLF15, SULT1A1, SESN1, PGLYRP1, CYTH3, RUNX2, WFDC1, NHSL1, PWWP2B, TGM2, TMEM131L, SLC2A1, IP6K2, DCLRE1B, GIMAP8, TNS3, PAQR5, ANKRD13A, EPHA2, WNT4,
SULT1A4, RAB31, RDH13, RRP8, GPT2, P2RY14, TFCP2L1, ABCG2, ENDOD1, MERTK, OVOL2, IRAK2, TMC7, ITGAD, KCNK6, SNX9, AHNAK, KCTD3, BCL2L1, CDR2, ILK, KCNN2, FAM120A, NET1, TIMP3,
APBA1, SGK1, TSPAN14, PRR5, MIR3074, AEN, AGPAT4, FAM78A, SDC4, CMTM3, RIN2, NCF1C, RHOF, SULT1A3, B4GALT1, ACVRL1, PDXK, MIR23B, SGMS1, SRP68, RIN3, PTPN11, CSF1R, IMP4, USP54,
SULT1A2, NCF1, RHOU, THAP4, B3GALT5, POLR1G, HSPA12B, XDH, SYNGR2, PDLIM5, PCYOX1L, IL1R1, FAM20A, ARRDC2, KLF13, GATA2, ABCG1, DENND2B, KIRREL2, RAPGEF3, SLC3A2, ATOH8, TCIM, PDK4, GRN,
DZIP1L, XPO6, ATP10A, NDRG1, TP53INP1, PPP1R3G, FCGR2B, ADA, ETV6, STX5, PLPBP, ESAM, ITPRID2, UBE2G2, RGCC, GJB6, F3, LONRF3, AMOT

Study: PMID:26900923
